FIGNL2
Homo sapiens, CM4AI KOLF21J CRISPRi Gene Perturbation Atlas, Harmonizome

Up-regulated genes (211):
A1BG, ABCG4, ACRBP, ACSM4, ACSM5, ADAMTSL5, ADGRD1, AGT, ALDH3B2, ALG13, ALX1, ANGPTL3, ANGPTL5, APLNR, APOBEC4, ARHGDIB, ARL10, ASL, ASS1, ASTE1, ATOH7, BCL2A1, BLACAT1, BRS3, BTNL8,
C10orf53, C11orf42, C11orf52, C9, CAAP1, CACNG7, CAMK2A, CCR9, CD248, CD5, CDC7, CDH5, CEP70, CERS5, CGB7, CIMAP1B, CIMAP1D, CNGB1, COX8C, CPSF4, CXCL16, CXCR4, DAPL1, DGKK, DLK1,
DNAH12, DNAJC10, DNAJC25, DRC1, DRD5, DYTN, EMSY, ERVW-1, FAR2, FBXL5, FBXO15, FBXO47, FCAR, FCER2, FIBIN, FRMPD1, GABRA4, GAS2L3, GBX2, GDF7, GFRA4, GFY, GGT5, GNAT3, GNG13,
GPBAR1, GPR33, GPR83, GRK7, GRM6, GRPEL2, GUCD1, H2AC14, HBA1, HHLA2, IFIT1B, IGIP, IL17D, IL40, IL5RA, IQSEC3, IRX1, ITIH6, KASH5, KCNA6, KCND1, KCND3, KCNK7, KCNN4, KCNS1,
KCNT1, KL, KLHL35, KRT222, L3MBTL2, LGI1, LHX2, LIPH, LMNTD1, LOC124900192, LRP5, LRP6, LRRD1, LY6L, LYPD6, MAMLD1, MAP3K7CL, MCUB, MOV10L1, MRPL35, MRS2, MS4A15, MZB1, NCCRP1, NPIPA6,
NUDT18, NUPR1, OOSP1, OR10A4, OR13A1, OR1C1, OR3A3, OR52A5, OR9Q1, OXGR1, OXT, PCDHA7, PCDHGA12, PDC, PEAR1, PGBD4, PHOX2A, PIGR, PLA2G5, PLPP4, PRDM13, PRKAG3, PRKDC, PROC, PRSS33,
RABGGTA, RBM38, RFPL2, RGPD1, RIIAD1, ROBO4, S100A14, S100G, SCG2, SEC14L2, SEC31A, SELE, SERPINB2, SERTM1, SHISA3, SHISA8, SIX3, SLC22A14, SLC22A8, SLC38A3, SNAP47, SNX10, SPDYE2B, SPEF1, STMN4,
SUPT20HL1, SYNRG, SYPL2, SYTL3, TAF9B, TAS2R31, TAS2R46, TAT, TFAP2A, THAP10, TLN2, TLR5, TMC3, TMEM275, TNFRSF13B, TNFRSF9, TRIM7, TRIM77, TRPV6, TSPAN16, TWIST1, UBE2U, UGT1A8, UTS2R, VWA5A,
WFDC13, WNT11, WT1, XKR3, ZAR1, ZKSCAN7, ZMYND12, ZNF462, ZNF722, ZNF831, ZSCAN10
